Organism: Mus musculus
Source: Enrichr library Gene Perturbations from GEO
Set type: genes differentially expressed after knockdown, knockout, mutation or overexpression of the named gene
Resource: http://www.ncbi.nlm.nih.gov/geo/

Up-regulated or higher (327):
Cep85, Wfdc5, Ppat, Or51a24, B230206I08Rik, Il27ra, Tctn1, Sec14l4, Ighv1-54, Uchl1, Oog1, H1f1, Fkbp5, 4930543E12Rik, H2ac4, Igkv4-86, 6030468B19Rik, Ighv1-77, Skap1, Gja4, Krtap13-20, Uts2, Iglv1, Slpi, 4930563M21Rik,
Tnp1, Mapk8ip3, Cnbd2, Pcdhga1, Igh-VX24, Phkg1, Pcdhgb4, Omp, Or7g25, Rhox6, Cldn18, C030009O12Rik, D0Kist3, Adh7, Jchain, Tyrobp, Cacna2d4, Sh2d4b, 1500002C15Rik, Coch, Slc35g1, Ptprcap, Nlrp5, Fcgr2b, 4930406M16Rik,
Pcdhga4, Igkv2-112, Slc22a13, Slc22a19, Cd8b1, Gm9, Cacng7, Cfap20dc, Gm10404, 9230112E08Rik, Nxpe3, Gldc, Ooep, Gdf3, Mims2, Ctnnal1, Gzmd, Col6a6, Mzb1, Igkv19-93, 4921534A09Rik, C4a, Stk32b, Myl7, Tgif2,
V165-D-J-C mu, Fcrla, Gm9744, C030038I04Rik, Tacr2, Tex19.1, Slc10a1, Trim34a, Pramel39-ps, Pla2g1b, Cd8a, 1700016F12Rik, Defb42, Mmp25, Slc39a5, Ighv14-4, Usp17lc, Vmn1r56, Ighv5-17, Igkv3-4, Dctd, Akr1c21, Mmp23, Sycn, Slc22a14,
Lrrc31, BC023105, 4922502B01Rik, 4930564C03Rik, E030011O05Rik, Igh-VJ558, BC043934, Serpinh1, Acacb, Hvcn1, Trim12a, Ighg, Zmynd15, Il22, Mfge8, Nlrp4e, Prl8a6, Slc25a47, Gstm2, Krt33a, 1810007D17Rik, Igkv4-53, Pik3c2a, Dct, Cdx4,
Arl11, Zscan4c, Selplg, Ada, Rpp14, Or4d6, Cyp2ab1, Sp140l1, Cyp2c70, Dntt, Igkv14-111, Igkv10-96, Gcm1, Ly6k, Semg1, Adamts20, E330037M01Rik, Mgp, Cbln4, Scgb1b27, 4933406I18Rik, Svs5, Rnase6, Msantd5f1, Gdpgp1,
H2ac23, Asb2, Or2ak6, B4galnt4, Clspn, BC061212, Serinc3, Ighv1-19, B930036N10Rik, Tmem178, Tubb3, Lipt2, Gpr132, Rho, Lmntd2, Ctsz, Sectm1a, Or2i1, D16Ertd472e, LOC238440, 2200002J24Rik, Pygo1, Tm4sf19, Abcb6, Ucp1,
AI662501, Gkn2, Igh-V7183, Chst1, Plcd3, Cela1, Igha, Chrna9, Aurkc, Prrt3, Myh2, BC021785, 9330155M09Rik, Nrap, Msantd5f6, Thrsp, Dppa3, Rhox4e, Akap19, Or8s2, Dmrtc1c2, D130017N08Rik, Scgb2b27, Ube2q2l, Ddx43,
Or1j19, Mcpt4, Alppl2, C130073F10Rik, 1700086D15Rik, Mas1, A430093F15Rik, Lockd, Gm15708, Gprc5a, Igkv4-55, Clasrp, Igkv4-72, Ccr7, Igkv4-91, Rgs6, Birc5, 0610039K10Rik, Ighv6-6, Vmn1r148, Igkv9-129, Rhoh, S100a4, Igkv9-120, Cxcr4,
Izumo1, Wfdc12, Pcdhga7, Gpc6, Igkv8-19, Nt5dc2, Slamf6, Tie1, Jam2, Pkig, LOC382693, AY761185, Ptprg, Tcp10b, Echdc2, Miox, Igh-V10, Tmem38b, Wnt2, Cartpt, Ifnz, Crygf, Fcrl2, 1500009L16Rik, Lama1,
LOC432500, Aard, Lcp2, 7330403C04Rik, Abca4, Tmem254, Rnase2b, Igkv1-117, Allc, S100a16, LOC102639780, Usp17le, Lyz3, Usp17la, Prex1, Trim30d, Ighm, Sfrp2, Tnn, LOC672450, Slco4a1, Plk1, Cd3g, Dppa5a, Degs1,
Csta2, St6galnac3, Ccr4, Mdk, Myoc, Grk5, Det1, Pmf1, Pmis2, Col9a1, 7030407O06Rik, Chrna10, Myo7a, Kif2b, H1f4, Bcat1, Gpr143, Igkv6-14, Rhox9, Gm7969, Akap1, Itpripl2, Zfp14, Igk-V21, Abhd4,
LOC624549, Bmp10, Trim13, Smco2, Trgv2, 1700067K01Rik, Rubcnl, Sbspon, Ighv1-84, 2310007H11Rik, Tamalin, Galntl5, Il33, Krt27, Sympk, Cldn6, Igkv4-59, Polr3e, Sp140l2, Pnpla3, Igkv4-57-1, Hspa1a, Ighv1-47, Haus4, C130070B15Rik,
Defa21, Plac9

Down-regulated or lower (273):
Crisp3, Calcr, Prdx5, Zfp97, Mall, Orm1, Or9g3, Cdc42ep2, Ckmt1, Mctp2, Ifi27l2b, Tnfaip6, Lgals6, Iigp1, Sis, Ifit3b, Clrn3, R74862, Ins2, Lmntd1, Oas1d, Agmat, Ces2f, Ppp1r3f, Ugt1a9,
Cyp3a13, D730047E02Rik, Bmal2, 4933406C10Rik, Pklr, Lcn5, Pla2g7, Tmem126b, Gprin3, 4932442A14Rik, Gimap9, Lmod1, Apoc2, Haus1, Hsd17b6, Thnsl2, Klhl25, Slc51b, Cdh26, Oas1e, Mucl2, Vax2, Degs2, Coq7, Prl2c5,
Spink4, Cfhr4, Hbb-bt, Or6c69c, Apoa1, Syt17, 1500026H17Rik, 9230104K21Rik, Htr1a, 1110019B22Rik, Nherf4, Lce1e, Exd1, Clca1, Septin5, Tas2r107, Far2os2, Hoxd4, Sptlc3, Zcwpw2, Reep6, Cldn2, Prr9, Cetn2, Sertad4,
Or1e1, Dera, Bche, Mrps35, Ugt2b37, Or2ag20, Epgn, Serpinb11, Anxa10, Wee2, Trim31, Gm16491, Iqch, Alkbh1, Crisp1, Synpr, 2010107C10Rik, Lipg, Lce1c, Oas1f, Prl2c3, Pcsk1, 1700041C23Rik, Tdo2, Cbx7,
Btbd3, Reg3b, Pdcl2, C030017G13Rik, Crhbp, 9530036O11Rik, Reg1, 1810010K12Rik, 0610005C13Rik, Ctu1, Brinp3, Guca2b, Chrm5, Apoc3, Lcn3, Il13ra2, Slc49a3, Fjx1, 4933427E11Rik, Spink1, Mgst1, Ttll7, Fibin, D630004D15RIK, Sntn,
Hdhd2, Fkbp11, Cldn12, Tm4sf20, Fsd2, Ttr, Tkfc, Hebp1, Serpina7, Kcne3, Gpx7, Orm3, Arhgap6, Cacna2d3, Kprp, Cyp2c66, Trim21, Setmar, Pak1, Apoa4, Pdia5, Abhd17c, Spryd4, Rgs7bp, Ostn,
Nr1i3, Ttc34, Gsta4, Dkk2, Skint9, C87499, Prap1, Lgals4, Gzmb, Rhag, Rxfp3, LOC102631696, Ccl27a, Ptpn22, Sprr2f, Lce1h, Gimap1, Tgm3, Il1f10, Gpr50, Ugt2b38, Gm5084, 5430402P08Rik, Nat8f5, Art2a,
Ppara, Htra4, Reg3a, Nars1, Ceacam18, Bicd1, Cadps, Rgs5, Lpcat2, Krt84, Ccdc162, Rbfa, F10, Smcp, Gm16499, Trem3, Fev, 2610029K11Rik, Ces2e, Anxa13, Slc16a14, Gm94, Guca2a, Ankfn1, Lipm,
Mbd1, Tmem207, Fam135b, Mlkl, Ell3, Ngrn, Tmigd1, Hspb7, Mro, Otor, Lcn12, Epyc, Catsper2, Styxl1, Prl3d2, Grem1, Sbpl, Mrc1, Vnn3, Ms4a10, 5031425E22Rik, Or2q1, Lipn, Smr3a, BC064078,
Mxra8, Muc15, Pla2g4c, Il17d, Csn1s2a, Grhl1, Asic5, Mucl1, Krt6a, Amy1, Dio2, Nmbr, F3, P2ry12, Lhfpl1, Gabra6, Fgf3, Sec11c, Tnfsf4, Slc60a1, AI747448, Slco1a5, Ces2a, Ms4a8a, Itga10,
Spink5, Il24, Bbs12, Cts6, Tcp11x2, Cfap53, Sprr2g, Iigp1c, 3110080O07Rik, Hddc3, Azgp1, Ccnb1ip1, Ccdc63, Ugt2b5, Th, Mmp20, Plcz1, Coprs, Tfap2b, 4933424G05Rik, P2ry13, Clca2, Me2

Gene set: Mbd1 KO mouse GSE52547 sample 2835
Study: GSE52547
